Organism: Homo sapiens
Source: ChEA3 benchmark signatures
Content: genes that go down after a single transcription factor is knocked out, knocked down or overexpressed (GEO study)

Genes (420):
HMGN2, RPL11, SQSTM1, MTRNR2L1, RPL28, RPL35, MCM3, DPYSL3, RPL30, RPSA, RPL23, ATP5F1A, ANP32A, BCLAF1, RBMX, G3BP1, CCT2, XPOT, PPP1CC, EIF3C, CSE1L, MRFAP1, MCM4, HNRNPD, CCT7,
DDX17, XRCC6, RPL37A, RPL7, RPS23, TCP1, RTN3, CHD4, HSPD1, EIF4H, PRDX1, SF3B1, SLC25A6, RPL9P8, AMOT, SMARCA5, SEPHS1, RPL5, SUMO2, RPS15A, GPC3, TNC, CCT4, LAPTM4B, TOP2B,
RPL21, RPL8, LIN28A, CNBP, OAZ1, RPS2, ARF3, SLTM, HNRNPA3, RPS16, BTN3A3, HNRNPA1, HSP90AA1, CTNNA1, SHMT2, RAD21, MARCKSL1, SLC7A1, BEX3, HSD17B4, ENO1, TPM3, RABGAP1L, L1TD1, RPS27,
RPL32, HSPA9, RPL13A, ACTB, PTPRZ1, TUBB2B, MFGE8, MCM6, HNRNPM, PHC1, KPNB1, ANK3, HDGF, HNRNPK, DDX39B, SET, DEK, AARS1, EPRS1, CCT3, GAPDH, DDX21, CBX5, YARS1, SLC16A1,
H2AZ1, RPS10, SMARCC1, BSG, LARP1, GPC4, RPL14, RPL38, PCBP2, TPM4, SLC22A5, COX7C, RPL18, MYH10, STAG2, THBS1, PBX1, MTRNR2L8, GPR176, HSPE1, COL12A1, HNRNPU, KPNA2, UCHL1, LARS1,
RPLP1, LRRK1, RPS29, RSL24D1, PCBP1, RPL18A, EIF3L, RBBP4, UGP2, AP1S2, VRTN, HSPA5, JARID2, HNRNPH1, RPL27A, GJA1, CNTNAP2, ATXN3, PAICS, HMGB3, CBS, PRSS23, MORF4L2, TUBB2A, QSER1,
EEF1G, GARS1, MDH1, PABPC1, EIF4G1, HNRNPAB, TARDBP, PRRC2B, NONO, RPLP2, SLC25A5, CEBPZ, PSIP1, TNPO1, TOP2A, CECR2, USP7, RPS8, DNMT3B, HNRNPH3, FUS, RPL36AL, ADAMTS18, SERBP1, RPL10A,
TRIM24, EEF1A1, SAP18, FXR1, FBLN1, PFN2, HNRNPF, PRMT1, FTL, RPL4, H3-3A, RAN, TPI1, NUCLEOLIN, NACA, RPL17, U2SURP, NSD1, LDHB, SYNCRIP, AZIN1, SSB, APELA, SMC3, ST13,
COL3A1, TERF1, TGFBI, EIF6, HNRNPDL, DHX9, RPS7, RPS24, HUWE1, RPS14, SFPQ, GABRP, CCT5, EIF3E, FUBP1, IGFBP3, FKBP4, MAP4K4, IGF2BP3, RPS27A, GSTP1, MARS1, IPO5, ACIN1, YWHAZ,
EPAS1, CLIC4, PGD, SALL4, UBR5, TRIM71, KIF1A, SRSF1, NASP, RPL27, SNRNP200, IGF2BP1, APEX1, TUBA1B, EIF5A, C13orf42, RPL15, CSDE1, RPS18, MT-ND2, IARS1, ESRP1, CYCS, HNRNPC, DHX15,
CCT8, GPM6B, POU5F1, ADAR, PTMA, CCNG1, FGFR1, CCT6A, RPS4X, HNRNPA2B1, NARS1, PHGDH, ECPAS, NUCKS1, EEF2, USO1, SINHCAF, MORF4L1, H3-3B, SCGB3A2, HSPA8, STMN1, SIRT1, UBC, MATR3,
RPL19, CYP2S1, HMGB1, AKIRIN1, PA2G4, PEBP1, CLTC, CAPRIN1, GDI2, EPCAM, G3BP2, PRPF8, PRKDC, YWHAE, NUDT21, BUB1, PLS3, RPL35A, ST6GAL1, RPS13, DPPA4, ANP32E, NAP1L1, RPS17, TPT1,
PRRC2A, CRIPTO, RPL39, ADH5, TPM1, SUMO1, FTH1, EEF1B2, TARS1, TRIM28, SSRP1, CCDC80, RPLP0, EIF4G2, MYO10, RPL31, ZIC3, TJP2, HSP90B1, SALL2, HMGB2, HSPA4, XPO1, EIF4B, RPS5,
SEMA6A, NLGN4X, ILF2, SUPT16H, ASNS, ILF3, AASS, NPM1, RPS3A, CALR, PTGES3, RPL29, RSL1D1, SRSF3, HNRNPL, MT-ND1, RPL7A, SLC25A21, RPS9, USP44, LARP7, ATF4, HSP90AB1, RPL26, RPS26,
PGK1, DDX3X, TCEA1P2, PNN, SRRM2, EIF1AX, PGAM4, PPIA, MSH6, ATP5F1B, SERPINB9, RPS11, SNRPN, RACK1, TUBA1C, NOP56, YBX1, PTBP1, ITGB6, VTCN1, PSAT1, MYL6, HMGN1, UBAP2L, RPS25,
MXRA5, SLC6A8, EIF3B, RPL34, RPL41, THRAP3, RPL12, LRPPRC, RPL23A, ALDOA, XRCC5, HHLA1, RPL3, RNASE12, SOX2, CD24, KHDRBS1, MTRNR2L12, LUM, RPS19, ALPL, RPL37, STIP1, GPRC5B, APOE,
NOLC1, RPS6, CKB, RPS20, EIF4A1, CALB1, HIF1A, RPS3, PARP1, RPL6, TJP1, BPTF, GTF2I, FRAS1, SAE1, HMGA1, RCC2, USP9X, EIF2S3, SON

Experiment: ATF6 ACTIVATION HESC HUMAN GSE106847 RNASEQ DOWN
